Organism: Mus musculus
Source: Enrichr library Gene Perturbations from GEO
Set type: genes differentially expressed after knockdown, knockout, mutation or overexpression of the named gene
Resource: http://www.ncbi.nlm.nih.gov/geo/

Up-regulated or higher (244):
Pdgfra, Ccl4, Rps14, Ccl7, Mgp, Rpl4, Tgfbi, Arg1, Adm, S100a11, Crip1, Igfbp7, Tnip1, Cd36, Rpl18a, LOC100503721, Col5a2, Pira2, Pcna, Rps5, E430024C06RIK, Arrb2, Tlr2, Ppia, Mmp8,
Selplg, Cst3, Rplp1, Ctsc, Rack1, Pilrb1, B2m, Col3a1, Fabp5, Fpr1, Rpl3, Lcp1, C3ar1, Cd53, Npy, Lox, Cxcl10, Slc15a3, Ear3, Cck, Rpl31-ps17, Lyz2, Gm16374, Cebpd, Slamf9,
Plbd1, Eef1a1, Egr1, Bgn, Grn, Ctsk, Lgals3bp, Mylk, Cd52, Rps23, H2ac23, Serpine2, Gvin1, Timp1, Phf11d, Rps16-ps2, Actg1, Cfp, Plek, C5ar1, Gapdh, Mki67, Fxyd5, Zbp1, Alox5ap,
Rpl31-ps12, Ctsl, Fcgr3, Lyn, Il1rn, Rab32, Filip1l, Btg1, Tyrobp, Ear2, Oasl2, Fcgr1, Saa3, Fn1, Rps17, Srgn, 1200016E24RIK, Lgals1, Mmp12, Gm12481, Oas1a, Sirpa, Msr1, Pid1, Sod3,
Stap1, Fcgr2b, Adgre1, Tnc, Gm6402, Fyb1, Pld4, Socs3, Isg15, Ear12, Arpc2, Clec4a2, Rpl17-ps10, Iigp1, Rpl28, H2-K1, Cd72, Usp18, Cxcl2, Ptprc, Fth1, Rpl41, Adam8, Rpl10, Ms4a6d,
Pf4, Ctsb, Rpl9, Tgtp1, Csf1r, Gm8225, Cxcl14, LOC630855, Ifit1, Ccl2, Rpl26, Pilra, Actb, Bcl2a1d, C3, Serping1, Tpt1, Grem1, Acod1, Lyz1, Lgals9, Glrx, Laptm4a, Sod2, Arhgdib,
Ccl6, Parp9, Ifitm2, Acp5, Trim30a, Ifitm3, H2-T23, Lamp1, Cybb, Col1a2, Cd14, S100a8, Rps29, Marco, Tmsb10, Prdx5, Ccl3, Abca1, Selenop, Dcn, LOC100038947, C1qb, Lgals3, LOC100048552, Cd68,
Plac8, Pnp, GM3601, Lgmn, Fos, Mmp13, C1qc, Rab5c, Rpl19, Tmsb4x, Rac2, Mpeg1, Rpl39, Sh3bgrl3, Sema3c, Trf, Cxcl12, Rps6-ps4, Rpl32, Rpl23a, Prelp, Bnip3, Rnf213, C1qa, Igsf8,
Ccl12, Plin2, Ms4a8a, Rtp4, Akr1b1, Ctsd, Ifi44, Il1b, Rpl23, Pik3ap1, Spp1, Kctd12, Pfn1, Emc2, Fcer1g, 3930401B19Rik, Rps2, Eno1b, Samd9l, Pira1, Uba52, Tuba1b, F7, Bst2, Pnp2,
Ldha, Cxcl1, Sparc, Wfdc17, Capza2, Ms4a6c, Clec4a3, Ccl9, Tmem176b, Nfkbia, Rps28, Rps18-ps6, Ctsz, Ifi27l2a, Coro1a, Xist, Lilrb4a, Ubb-ps, Cxcl5

Down-regulated or lower (356):
Scarb2, Cnn1, Pcyox1, Ccdc80, Myl6, Dstn, Gsk3a, Epha2, Fscn1, Ifi27, Slc3a2, Pcbp1, Rnf128, Asns, Akr1a1, Ier3, Abracl, Lasp1, Eif1a, Naca, Ywhae, Eif4a2, Fat1, Srm, Hmgn2-ps1,
Psmc4, Spint2, Mcam, Rpl13a, Nedd8, Ndufa7, Nars1, Hint1, Pgrmc1, Glrx5, Csrp2, Mxra8, Taf9-ps, Maged1, Gprc5a, Gm11847, S100a6, Il11, Mcfd2, Rpa1, Dusp4, Tomm6, Baiap2l1, Cd151, Efemp1,
Ptges3, Nucleolin, Lipa, Lad1, Ccn2, H2bc4, Srsf1, Cct5, Atp5pb, Manf, Gm5526, Gars1, Myl7, Abcc1, Ctps1, Cct2, Myl9, Hspd1, Eif5, Ezr, S100a4, Nsun2, Procr, Npm1, Eef1g,
Gm8096, Hbegf, Mab21l4, Serpine1, Uqcrc2, Ano1, Trim16, Fstl3, Morf4l2, Myadm, Acot10, Set, Lce1h, Tnfrsf12a, Clic4, Itgax, Sdc1, Rps13, Bhlhe40, Capg, Gja1, Stbd1, Cthrc1, Eif1, Tuba4a,
Gm3150, Actn1, Krt8, LOC100505088, Ube2e1, Pebp1, Rbbp7, Tuft1, Pabpc4, Ran, Gm19579, Acot7, Ssr3, Tomm20, Nptn, Plaur, F3, Pacsin2, Cdh11, Ajuba, Ugdh, Zyx, Dusp5, Clu, Mrpl20,
Tceal8, Ankrd1, Tpm2, Serpinb6b, GM19558, Hspa8, Prss23, Phgdh, Prmt1, C1qbp, Pdgfb, Gm4354, Cnih1, Mybbp1a, Noct, Myo1c, Cd81, Ptgis, Timm17a, Ankrd50, Gm13363, Cdkn2b, Fkbp1a, Cdh2, Nme1,
Cald1, GM19420, Has2, Hmgn1, Ddb1, Pmepa1, Krt18, Eef1b2, Niban2, Atp5f1d, Mmd, Ahcy, Lrrc59, Fam91a1, Itpripl2, Pdcl3, Tmbim1, Fasn, Vamp8, Tubb2b, Ptgs2, Coq10b, Prnp, Msln, Pgd,
Tgm2, Creg1, Scgb1a1, Glipr1, Gdi2, Hmox1, Ctbp2, A130040M12Rik, Rpl27, Ftl1, Vcl, Gstp1, Eif3f, Anxa3, Cystm1, Upk1b, Msn, Dnajc10, Cct7, Tinagl1, Ctnnb1, Csf1, Prdx1, LHFP, Ctnna1,
S100a10, Bex3, Ppa1, Phldb2, Srp14, Magoh, Csrp1, Cav1, Rheb, Itga6, Dynll2, Psca, Gcsh, Gm7334, Chst11, Nfe2l2, Rpl36al, Gm12508, Adam9, Icam1, Ccn1, Pls3, Arhgef5, Cpe, BC031181,
Surf4, Oaz1, Fam98a, Krt7, Acta1, Cldn7, Aldh1a1, Akap12, Tjp1, Rexo2, Dhx15, Pakap, Rdh10, Vcp, Odc1, Ndufa2, Snrpd2, Aurkaip1, Rps19, Cttn, Ccnd2, Anxa5, Snx17, Gm10221, Hspb1,
Atp6v1f, Polr2m, Psmd6, Thbd, Ctse, Flna, Tomm5, Usp39, Bex1, Stard10, Tpm1, Col8a1, Spcs3, Slpi, Cdh1, Mtap, Atp5f1b, Pdpn, Tm4sf1, Rpl36, Upk3b, Slc25a4, Phlda3, Actn4, Hsp90ab1,
Rhoc, Gpx8, Timp2, Bst1, Cldn4, Gsto1, Chchd10, Pmaip1, Ywhag, Timp3, Cd24a, Hnrnpa2b1, GM20253, Psmb4, Cryab, Serpinb9b, Gpx1, Sfn, Eif3g, Psat1, Cyb5r3, Dynlt3, Slc39a7, Hacd1, Ybx3,
Snrpg, Ilk, Cnn3, Sumo1, Cnbp, Gm12191, Ccng1, Ndufb6, Cnn2, Mal2, Dusp1, Psmd8, Ddx39a, Nop10, Rpl14-ps1, Capn2, Rplp0, Txnrd1, Sprr1a, Edn1, Tax1bp3, Sat1, Sqstm1, Elob, Lpl,
Snrpe, Tbca, Cacybp, Laptm4b, Atp6v1g1, Cyc1, H2bc22, Clec7a, Ckb, Taldo1, Tbrg1, Tmem70, Tmem126a, Cd200, Srsf9, Uqcrc1, Scd2, Eif3i, Rpl37rt, Ptgr1, Cfl2, Pomp, Golga7, Krt19, Cct6a,
Tceal9, Rpl22l1, Wwtr1, Olr1, Nhp2, Lcn2

Gene set: Nfe2l2 Deficiency mouse GSE7810 sample 1048
Study: GSE7810
